GPR4 knockdown 96h A549
Homo sapiens, Enrichr library L1000 Kinase and GPCR Perturbations

Set type: genes differentially expressed after knockdown, knockout, mutation or overexpression of the named gene
Resource: https://clue.io/

Up-regulated or higher (300):
AGAP2, ITSN1, ARHGEF17, RIPK1, TMEM74B, ADAP1, MIER2, IFNA7, PDE4A, ULK2, ZNF335, GABRG3, HHLA1, OR52A1, NFRKB, SAFB2, HUS1, LOC100131510, PCSK6, MUM1, TBC1D22B, PADI3, GCK, PAK5, NDUFA2,
ZNF688, S1PR2, CIITA, EFNB1, MTNR1A, KRT3, CRLF2, INHBC, CHST4, CDKL5, NOP14-AS1, DDN, RPUSD2, CDC5L, MRPS12, VSX1, TBX10, MAG, ZC3H7B, CD68, ADRA2C, UPP1, USP22, FASTKD3, ROM1,
TOM1L2, GNRH2, BFSP2, IQSEC2, TMEM115, TTLL5, DNAJC6, SPAG8, LILRA5, ZNF768, PCDHB17P, MAGOH2P, GUCY2D, KCNA6, NGDN, TPI1, GRIK5, SNX15, FBXL8, H3-4, CHRNA4, RASGRF1, RRBP1, CD80, HEG1,
GTF2A1, GDNF, CTLA4, SLC39A9, EIF5A, LOC100134713, JAK3, CRTAC1, OSGEP, ATP5F1D, FARS2, NAA40, OR10H3, AP3S1, ATP5ME, PLA2G1B, KDELR1, PDX1, MGC2752, CACNA1H, HAMP, FAIM2, NOSIP, IDS, RASSF4,
IAPP, ALPK1, MAP2K7, DGCR6L, PDE8B, FAM90A1, SPTB, MRPS18A, EIF1AX, RUSC2, LOC100130741, SMG7, ANGPTL8, NDUFV2, HMX1, MAX, ZBTB22, ZNF205-AS1, BCL2L10, PRPH2, PLXNA2, TAB1, CCL25, UBTD1, KCNC4,
FDPS, ZKSCAN5, CD22, ZNF355P, CACNA1F, COA4, TGFA, ZNF696, PDHX, CRACDL, CHAT, PDPR, GNAT1, CCDC57, S100A5, OSBPL10, SLC7A10, CLTCL1, MDFI, KIR2DL4, LMX1B, MADD, GEMIN7, FAU, BAZ2A,
NR2F6, PIK3R3, TUBA3C, CBL, SPIN2A, MAPKAPK5-AS1, KRT19P2, ULBP1, SYT5, CFAP74, G6PC2, RHPN1-AS1, GBX1, TF, OPRK1, MASP1, ASIC2, KCNJ5, MRS2, LZTS1, UROD, DIO2, DISC1, UBFD1, TASL,
ART4, MINK1, IL36R, ABL2, PDIA2, ACTR5, TPP1, TRMU, IL25, HOXA6, THPO, TTC38, PRAMEF12, APOL6, ELK4, GPR21, DOT1L, NPFFR1, EEF2, MTOR, SMAD3, CDADC1, PRLH, THRA, H4C7,
FSTL4, FBXL18, MRE11, TCP10L, GPR162, PTPRU, CDCP1, FABP3, WHRN, SLC35E1, MTIF2, C19orf73, ATP6V1B1, EMX1, VCX2, NEUROD6, B4GALT2, CRYBB2, OR12D2, CSNK1G1, HCFC1, SLC10A2, EPS15L1, DMWD, NR0B2,
MAPK11, TRIP11, LOC100507619, SDF2L1, NTN3, ZNF613, KLRG1, MC1R, PCDHA5, PRY, CCDC40, USP46, ZKSCAN3, BRIX1, JPH2, SRCAP, ELL, GNL1, ACO2, HNRNPK, IL2RG, NEU3, GAST, HADH, MC3R,
DAPP1, CMTR1, NTNG1, LOC100272228, HNRNPF, NRIP2, PRAMEF10, PRPSAP2, P2RY4, ARSD, CD2BP2, PAX3, ART1, CACNG2, SMO, OR2B2, ASB8, CTAG2, TSPAN8, PRKACG, ABCD1, LLGL1, NPFF, ZNF639, IFNA10,
RARS1, B4GALNT1, SLC2A6, PPY2P, CAMK2A, RPS14, CYSLTR1, PAK4, SLC17A7, TNIP3, ADAMTS12, HYI, UBA6, BCL2, SLC22A14, SCNN1A, IGSF9B, FGF22, CCDC33, H6PD, PPP1R37, CDV3, SIX5, R3HCC1L, PAX7

Down-regulated or lower (300):
AARS1, ABCA11P, ABCA12, ABHD10, ACSM1, ACSM3, ACVR1B, ADGRE1, ADGRL1, ADM, AHI1, AKR1B1, ALDH8A1, ANXA7, APPBP2, APTX, ARHGEF10, ARL1, ARL2, ARRB1, ASH2L, ASPH, ATP10D, ATP1B1, ATP2A1,
ATP5MC1, ATP6AP1, ATP6V0A4, ATP6V0C, ATP8A2, ATP9B, AURKAIP1, AVL9, BBS7, BLVRA, BMPR1B, BMS1, BNIP1, BRIP1, BRWD1, BUB1, CABP2, CACTIN, CAD, CAPN10, CASP2, CAV1, CCNT2, CCT5, CD81,
CDKL2, CENPS, CEP76, CHPT1, CHRD, CKAP5, CLCC1, CLK3, CLNS1A, CNTRL, COL4A4, COQ3, COX10, COX8A, CRNKL1, CRYBG2, CSDE1, CUL4A, CYP4F3, DDR1, DDX10, DDX3Y, DEXI, DHX57, DIMT1,
DNAJB12, DNM1, DOK4, DPYSL2, DYRK1A, EIF2B1, EIF3K, EIF4E2, EIF4G2, ELOVL1, EMSY, EVPL, EXOSC2, EXOSC4, FAAP100, FAM110D, FAM193B, FBN1, FH, FKBP4, FN1, FNBP4, FOCAD, FPR2, GAA,
GABPB1, GLRX5, GP6, GRAP2, GTF2H1, HEXIM1, HKDC1, HLCS, HNF1B, HNRNPDL, HOXB8, HSD17B3, IDH3G, IER3, IFIT5, IHH, IQGAP1, ITGB5, ITSN2, KCNC2, KCNS1, KIAA0513, KIF18A, KLHL27, KREMEN2,
KRT1, KRT2, KRTAP5-9, LACTB2, LDB1, LDHB, LDOC1, LGALSL, LIMD1, LOC399904, LOC81691, LORICRIN, LRRFIP2, LSM12, LSM3, MAB21L4, MAGEL2, MAK16, MAP6D1, MCF2, MED22, MFN2, MID1, MIIP, MIR622,
MLEC, MLH1, MLST8, MLX, MNMIP1, MON2, MSL2, MYD88, NAA16, NACA2, NARS2, NDRG3, NEDD4, NID2, NIPSNAP1, NME1, NMI, NOP10, NR1H2, NSMAF, NT5M, NUTF2, OCRL, ORAI2, OXA1L,
OXSR1, PACSIN2, PAPSS2, PC, PCBP2, PDE6G, PDPK1, PDSS1, PELI2, PEPD, PF4V1, PFKFB3, PGAP6, PIEZO1, PLA2G3, PLK4, PLSCR4, PMS1, PNPLA2, POMT1, POP5, POU3F3, POU6F1, PPIB, PPIEL,
PPL, PPP1R8, PPP3R1, PRAF2, PRKN, PRKY, PROCR, PROSER1, PTPN13, RAB3B, RABEP2, RABIF, RABL3, RAD51D, RAN, RASGRP2, RER1, RGS9, RNF141, RNFT2, RNH1, RPL14, RPS4Y1, RRN3P1, RSRC2,
SARAF, SCGB2A1, SELE, SEPHS1, SFRP5, SLC25A37, SLC2A1, SLC35B1, SLC52A2, SMCP, SNX11, SNX19, SNX3, SON, SP3, SPSB3, SPTBN1, SRRM1, SRSF3, SRSF7, SSTR1, STAT5A, STOML2, STUB1, SYNE1,
SYT1, TAFAZZIN, TASP1, TBC1D19, TCF15, TFAP2C, TFEB, TGS1, TIA1, TIMELESS, TIMM23, TLK1, TM7SF3, TMEM50A, TNFRSF10C, TNFSF14, TNKS, TRAPPC3, TRIM37, TTC22, TTC27, TUBA8, TUBGCP5, TXNIP, TYMS,
UBE2E1, UBE2I, UBN1, UCHL1, UMPS, USP25, USP39, UTP20, VAT1, VBP1, VPS13D, VPS26C, VPS28, WDFY3, WDR43, WEE1, YY1AP1, ZAP70, ZBTB17, ZMYM3, ZNF234, ZNF282, ZNF518A, ZNF770, ZWINT
